Organism: Mus musculus
Source: Enrichr library TF-LOF Expression from GEO
Set type: genes differentially expressed after knockdown, knockout, mutation or overexpression of the named gene
Resource: http://www.ncbi.nlm.nih.gov/geo/

Up-regulated or higher (183):
Arhgef28, 1700023F02Rik, 4930434B07Rik, Slc6a20b, Pip5k1a, Ca5b, Lrch2, Rasgrf1, Trmt2b, BB497102, Hspb7, Meioc, Nt5c3b, BB099980, 5930422O12Rik, D330050G23Rik, Ttc21a, Gm15417, Atp5mc2, Csdc2, Defb19, Zfp874a, 4930431F12Rik, Dbx1, Bbx,
Tunar, BB560335, Mettl22, AI843088, Sp8, Eif3c, AW125090, 2310033P09Rik, Ammecr1l, Gsn, Paqr9, Foxl2os, 5830490A12Rik, Selenbp1, BB163458, Ctsll3, BG067678, Slc16a5, Neurod2, BB270750, BG076194, 6330526H18Rik, Art1, Lrrk1, Cdh5,
Gng4, Map3k14, Trip11, Ca12, Creg1, Plat, Rgcc, BB750206, BC025933, Asrgl1, Zswim5, Nmnat3, Gle1, Dsp, Fdx1, Fbxo44, D9Ertd496e, Cfl2, Enkur, Ppp2r2c, Pou1f1, Abcg1, C79123, Gpx3, Mab21l1,
Kcnj5, Chchd2l2, Magt1, Arsk, Snrpc, Seh1l, Xiap, Mpl, Plp2, BG069012, Trgv3, Sun2, Rmc1, Ubald2, Lce3f, Rnf182, Tpp2, Hhipl2, Gid4, Trim2, Gm19589, Vax2os, Atp1b1, 1810012K16Rik, Sdha,
Muc4, Msr1, 2310031A07Rik, Cxxc4, Sv2b, 4930488N15Rik, Ptov1, Supt20, Dusp3, Krtap3-1, BG072304, Myo19, Akr1c12, Sez6l, Cyp4f14, BM228049, Tnfaip2, Hoxd4, Ropn1l, Adora1, Angel2, Cftr, Lrfn5, Rhot1, Ndst4,
BB246778, BB038663, Gm8221, Kdm4a, Mmd2, Erp27, Emb, 5430402P08Rik, BB362600, Cxcl3, Iglv1, Dsc2, AW492692, 1700084J12Rik, Tnfsf10, Gkn1, Bcr, Cphx1, 8430422H06Rik, Serpinb9b, Sftpd, Spata6l, Hebp1, Dapk1, Zim2,
Slc12a3, Riok1, Phf7, Cep95, Srfbp1, Epsti1, Phf14, Lemd3, Fa2h, Cnnm2, 1700047M11Rik, AI447525, Prr9, Rsl1, Plaat3, Cideb, Zfp142, Emp1, Cd300a, Arsa, Tnnt2, Ggnbp1, Tmem248, Pde4dip, 4930511J24Rik,
Gulo, Jmjd6, Akr1b10, Uchl5, Tapt1, Ghr, Adamts3, Gm15471

Down-regulated or lower (207):
Elf4, Thy1, Ptgfr, Tbk1, AV092260, Atp13a4, BM935608, Unc119b, Asb17, BI076743, Rcor3, Dhx9, Nrp2, AW553510, Lrig1, Btbd1, Bnc1, Rbpms, Kcna5, Mapk8, AU041374, Pitx2, BB141504, Asah2, Agfg1,
Tardbp, 1700066M21Rik, Mnd1, Serpina12, Slc25a22, BB458137, BB354954, Slit2, BB051952, Serpinb3a, B020011L13Rik, Ednra, 6530406A20Rik, Mtch2, 8030494B02RIK, Tcf12, Rapgef3, Pcdh10, Mindy3, Ube2n, Serpina1e, LOC100502705, BB466955, BB176702, 6820431F20Rik,
BG072064, Ube2j1, Mef2c, Ninj1, Hal, Nectin3, BG066809, Ino80d, A130033P14, 9930031P18Rik, BG069528, Kif24, Gm11696, Klk5, C030013G03Rik, Skic3, 9130413E14Rik, Cant1, Dapl1, D3Wsu106e, Fktn, Leo1, BG060764, AI314604, Oscp1,
Prr13, Rnf157, Col1a2, Gm5148, AW541810, Shcbp1l, A130012E19Rik, AU043080, C030046M01Rik, Gxylt2, BG071102, 4933424H11Rik, BB518997, 5930430O07Rik, BB200164, Phf5a, Bap1, 5830490A04Rik, 4930447I22Rik, Slc6a19, Ggct, Mrgprb1, BB776065, Stxbp6, Sod1,
2810427A07Rik, C2cd3, Defb9, Atp6v1b1, Kbtbd8, Ndp, BB229546, Tuba8, Nalf1, Gadl1, Gpr61, Xkr8, Ddx49, Ssr1, Cnot11, Rufy2, BQ101405, BE947725, Tmem167, 5730408K05Rik, AW122528, Prim1, Actr1b, BB727879, Myh10,
Btc, Plk5, Scgb1a1, Lrch1, Gmcl1, Slurp1, Pola2, AW495288, Ptch1, BG071878, Rin2, BG072603, Rbm12, Sprr2d, Zfp266, Mxd4, Krt12, Dnajc9, Tmem229b, 4933417G07Rik, Fbxo31, 1700012I11Rik, Wif1, Pdzrn3, Gsk3b,
Slc26a1, Sptbn1, Cfap107, Eps15l1, Mtmr12, Raf1, Prrx1, Ighmbp2, Abca12, Rpf2, B230303O12Rik, Dgcr8, BG229036, Tmem86b, Tmem130, Klk9, Mapt, BB127991, Tll2, Hs3st6, Shh, Fgd5, Il1r2, BG070618, BG063915,
Sugp2, Zfp825, C80060, Obox3, Flg, 1700081H04Rik, Cdca2, Pde12, Ddx46, 3110018I06Rik, Adam34, Adam23, Palmd, 4930564C03Rik, Tspan11, Plekhg5, Serpina3a, Ube2t, Tcrb-J, Krt16, C86896, Celf3, Rftn2, BB043509, Lrrc15,
Surf2, BB320816, Ikbkg, Sec63, U58494, Nub1, Mettl1

Gene list: tfap2c 18353300 e16dot5 skin lof mouse gpl1261 gds3171
Study: GDS3171
